Gene set: Akap11 Osteogenesis Osteoblastic Mc3T3-E1 GSE136591 1
Species: Mus musculus
Database: Enrichr library RNAseq Automatic GEO Signatures Mouse
Study: GSE136591
Set type: genes differentially expressed between conditions of a GEO RNA-seq study

Up-regulated or higher (250):
2610524H06Rik, 3110070M22Rik, Abca1, Abca3, Abca8a, Abca9, Acacb, Acot6, Acss3, Adam11, Adamts9, Adamtsl1, Adgra3, Agap2, Akr1b10, Akr1c13, Ano3, Apc2, Apod, Por, Arhgap27, Arhgap44, Auts2, B230217C12Rik, Bag5,
BC052040, Bcl11b, Begain, Bicdl1, Brdt, Bscl2, Cacna1c, Cacng7, Cand2, Cavin2, Cbx3, Ccdc138, Cd80, Cdc42ep5, Cdkl5, Cdkn1b, Cfap46, Chst10, Chst8, Prn, Cntfr, Col11a1, Col16a1, Colec11, Cotl1,
Cped1, Cpne8, Cracr2a, Csdc2, Cul1, D630045J12Rik, Dctd, Dennd2b, Dgkz, Dipk1b, Dmxl2, Dnm1, Duox2, Ecrg4, Ednra, Egfr, Eif2ak4, Emg1, Emilin2, Enho, Enpp2, Epha4, Ephb6, Espn, Etnk1,
Ets1, Exoc4, Fam131c, Fam217b, Fbln7, Fbxl21, Fbxo3, Fgf2, Fgfr1op2, Fkbp9, Fli1, Flrt3, Fmnl2, Fzd1, Fzd7, Fzd9, Gdnf, Ggcx, Gm13889, Gm20517, Gm44845, Gm5930, Gpr19, Grk3, Grk5,
Hcn3, Hdhd5, Hibadh, Hmcn1, Hspa12b, Htatip2, Htra2, Iffo1, Igdcc3, Igfbp5, Il13ra1, Il1rl2, Itga8, Itga9, Itgb8, Ivd, Jade1, Jam3, Kcnk2, Kitl, Klhdc10, Krabd3, Lgi2, Lrrc17, Luc7l2,
Lyplal1, Lyz2, Mab21l1, Mamdc4, Mapt, Marcksl1, Matn2, Mertk, Mest, Met, Mfap4, Mfsd1, Mrps33, Msrb2, Mtus2, Myl12b, Naa20, Necap1, Ngfr, Nhsl2, Nid1, Nme4, Nmnat2, Nrn1, Ntn4,
Nxf1, Nxf3, Paip2b, Pbx3, Pcdha9, Pcdhb11, Pcdhb14, Pcdhb19, Pcdhb8, Pcdhb9, Pctp, Pdf, Pdgfrl, Pear1, Pex19, Pfkfb3, Phb2, Phf21a, Phldb3, Phyh, Pi4k2b, Plppr2, Pon3, Ppp1r3d, Psmb8,
Ptn, Ptpn20, Ptpn7, Pyroxd1, Ralgds, Rbck1, Resf1, Retsat, Rhno1, Rnf2, Rnf24, Robo1, Rtkn, Rundc3a, Samd5, Scube3, Sec61a2, Sema4d, Sepsecs, Setd5, Sgsm2, Shroom1, Slc16a13, Slc1a3, Slc27a3,
Slc2a9, Slc7a8, Slco1a5, Smarca1, Smim10l1, Smo, Sord, Sort1, Spout1, Stard7, Stk4, Suclg2, Svop, Tbc1d2, Tbxa2r, Tgfbi, Thnsl2, Timcc, Tlk1, Tmem121, Tmem150a, Tmem87a, Tmtc1, Tmx2, Tnfrsf1a,
Tnfsf15, Tom1l1, Trim44, Tsga13, Tspan18, Tspan9, Ttyh3, Tulp3, Ube2h, Unc5c, Usp11, Vit, Wasl, Wbp1, Wbp11, Wdr5, Wdr91, Zc3h8, Zcwpw1, Zfp1004, Zfp185, Zfp398, Zfp600, Zfp979, Zfp981

Down-regulated or lower (250):
Gm10230, Map3k1, Slc31a1, Asb2, Perm1, Trpv2, Panx1, Arid5b, Zmynd11, Dennd5b, Mrps27, Wdr41, Gng5, Btbd9, Tinagl1, Btf3, Hbs1l, Jmy, Kdm5d, S100b, Actg2, Epdr1, Gm10096, Rps23-ps1, Mier3,
Gdi2, Pla1a, Ism2, Mterf4, Gjb4, Naip2, Miga1, Atg5, Lipo3, Psmd10, Lxn, Arsb, Caml, Fkbp15, Naip5, Entpd3, Msh3, Nln, Unc5b, Arhgap18, Mpp2, Zswim6, Heph, P3h2, Ptprk,
Srek1ip1, Ptdss1, Bend6, Traf3ip2, Ccdc8, Armcx1, Serf1, Tes, Txndc15, Zfp268, Chm, Sphk1, Ndufaf2, Sgk3, Trim27, Glb1l, Rps23, Pdha1, Msra, Bdp1, Cdc14b, Mccc2, Filip1l, Zcchc9, Pag1,
Entrep3, Hspa2, Crlf1, Uty, Plb1, Ppp1r13b, Tmem37, Dhx29, Poc5, Phf11b, Ripor3, Col4a6, Ddx3y, Atp6v1h, Hivep1, Lman2, Pde4d, Higd2a, St6gal1, Crppa, Pir, Fam151b, Gm6345, Atg10, Ripk1,
Peli2, Gm10058, Zmat1, Cdk7, Myo1c, Smad5, Scamp1, Ice1, Sh3bp4, Mrpl36, Tmem185b, Plce1, Gpx8, Il6st, Col4a5, Cast, Oas1g, Syn1, Mtres1, Cdo1, Tmem181a, Pdcd6, Greb1l, Gm4836, Etv4,
S100a6, Cfb, Ascc3, Cwc27, Ptbp3, Cd151, Nectin1, B3galnt1, Oas1a, Trappc13, Serpinb9, Nsa2, Gdap2, Sh3kbp1, AIM1, Smoc1, Ldah, Slc30a5, Proser2, Chadl, Clptm1l, Iah1, Ptcd2, Cdkl2, Rps12-ps3,
Cdc40, Ube2d1, Cox7c, Smpd2, Exoc3, Dbn1, Mgst3, Lrrc15, Pdlim5, Ankdd1b, Map1b, Naalad2, Gab2, Csrp1, Vps41, Trim47, Cldn34c1, Ipo11, 4833420G17Rik, AW209491, Tut7, Aggf1, Enpp3, Cage1, Tsn,
Pole3, Pcmt1, Rad17, Ap3b1, Fam120c, Kdm5c, Tfap2b, Ccnh, Ldb3, Ptprj, Zfp429, Eif2s3y, Ak6, CAAA01147332.1, Smarcb1, Gm14819, Gng11, Ablim2, Gadd45g, Sdha, Notch3, Mcur1, Pcdhb21, Pdss2, Mtrex,
Dip2c, Habp4, Abracl, Akr1e1, Cap2, Stx7, Ttll7, Gm10487, Lyrm4, Mplkip, Lasp1, Tubb2b, Immp2l, Specc1, Tbca, Fam81a, Itga6, Prmt2, Sdc3, Sptlc1, 4833439L19Rik, 9930111J21Rik1, Nnt, Rasa1, Naip6,
Snx3, Siglecg, Edil3, 3830403N18Rik, Tmem167, Cfl2, Mast4, Ubqln1, Kdg4, Msn, Cenpv, Arb2a, Ggt7, Gm4374, Utp15, Gm5148, Ecm1, Ppwd1, Adgrv1, Arhgef28, Pcsk6, Ppp2r3c, Slc38a9, Fars2, Pstpip1
